Organism: Homo sapiens
Source: Enrichr library LINCS L1000 Chem Pert
Set type: genes differentially expressed after treatment with a drug or compound
Resource: https://clue.io/

Up-regulated or higher (97):
AAGAB, ABL1, ACTB, ADAMTS8, ADGRG1, ADRA1A, ALG12, ALPK1, ANKRD2, ARF6, ARID4B, ASAH1, ASB4, ASMTL, BCKDHB, BTF3P11, CCDC144A, CCKBR, CD300A, CD4, CD44, CHRDL1, CLCNKB, CNMD, CPSF7,
DLGAP4, DPF2, DPT, EIF1, ETV2, EXT1, FRZB, GNAI3, HILPDA, HNRNPA3, IFI44L, IFNA2, IGFALS, IGFBP6, IGHM, IL16, INF2, IPO9, ITGA5, ITGA6, ITGB1, ITGB1BP1, ITM2B, ITPR1, JMJD7,
KAT7, KATNA1, KCNF1, KHDRBS3, KIAA0485, KIF17, KIF18B, KNG1, LILRB3, MAP2K7, MEIS3P1, MLEC, MTMR7, MVB12B, NARS1, NAXD, NBR1, NCR3, NPRL3, NREP, NRXN2, PCMT1, POLR1HASP, PPFIBP2, PRPF18,
PRY, RASGRP2, REEP4, RSU1, SLC37A4, SNHG20, SNX6, SOS2, TAFAZZIN, TAPBPL, XK, YME1L1, ZNF839, ZNF84, ZNF93, ZNHIT1, ZNRF4, ZP2, ZPBP, ZRSR2, ZZEF1, ZZZ3

Down-regulated or lower (84):
CIRBP, CCDC33, ZSWIM1, NALF2, CIB2, CLEC1B, ABCE1, CD207, ACKR4, CAV1, ZNF862, TBPL1, MRPS2, EFNA4, BMP2K, ARTN, RAB27A, DNTTIP2, TMEM230, AVL9, NFKBIE, B4GALT7, CASP10, CASP2, CACNA1I,
EPHB2, ATF7IP, CLSTN1, PRB1, ZSCAN18, AAK1, HS3ST1, APOD, ATP2C1, SESN1, DKK3, CDT1, RFPL2, FAM120A, ASH1L, ADAMTS7, CALU, ASAP3, ACTL7A, HOXB8, CSTF1, GFPT1, BAHD1, HLA-DRA, ENPP1,
SIKE1, ARHGAP35, ZNF148, MIIP, TNFRSF21, AMN, APOC4, CENPS, ABCF3, ABHD6, ATP5MJ, DCAF8, CAV2, ZSCAN2, EPB41L1, CSGALNACT2, SLC22A1, ACSBG1, ZSCAN5A, APMAP, BRCA2, EIF4B, ALDH9A1, CDC14B, CCDC92,
ARHGAP26, PLXDC1, PLP2, SSTR3, PLXNA1, ZNF91, LAMA3, STX1A, ALDOA

Gene set: CPC016 A549 24H-mdl 72222-10.0
